U0126
Homo sapiens, PTMsigDB

Category: sites that change under a treatment, curated by PhosphoSitePlus

Proteins with sites that go up (1):
- AKT1 (AKT serine/threonine kinase 1): S473 up; PMID 22258404, 20930115

Proteins with sites that go down (16):
- BAD (BCL2 associated agonist of cell death): S75 down; PMID 16908594, 16452220
- BAG3 (BAG cochaperone 3): S377 down; PMID 19362540, 19651622
- CDK1 (cyclin dependent kinase 1): Y15 down; PMID 12242299, 23874979
- DBNL (drebrin like): S269 down; PMID 19362540, 20736484
- EPHA2 (EPH receptor A2): S897 down; S901 down; PMID 20736484, 19651622
- HDGFL2 (HDGF like 2): S454 down
- MAPK1 (mitogen-activated protein kinase 1): T185 down; Y187 down; PMID 16840783, 16908594, 16885155, 17371847, 16452220, 16459330 and 16 more
- MAPK3 (mitogen-activated protein kinase 3): T202 down; Y204 down; PMID 16840783, 16908594, 16885155, 17371847, 16452220, 16459330 and 16 more
- NIBAN2 (niban apoptosis regulator 2): S646 down; S641 down
- OXR1 (oxidation resistance 1): S201 down; S202 down; PMID 20736484, 19651622
- PPFIBP1 (PPFIB scaffold protein 1): S599 down; PMID 19362540, 19651622
- RPS6KB1 (ribosomal protein S6 kinase B1): T412 down; PMID 15304500, 25587030
- SGTA (small glutamine rich tetratricopeptide repeat co-chaperone alpha): T303 down; S305 down; PMID 20736484, 19651622
- STAT3 (signal transducer and activator of transcription 3): S727 down; Y705 down; PMID 14551213, 12360405, 19362540, 20015877
- STMN1 (stathmin 1): S25 down; PMID 19362540, 19651622
- TRIM33 (tripartite motif containing 33): S1119 down; PMID 20736484, 19651622
